Valdecoxib-404 mg/kg in CMC-Rat-Kidney-1d
Rattus norvegicus, Enrichr library DrugMatrix

Set type: genes differentially expressed in rat or human cells and tissues after a compound
Resource: https://ntp.niehs.nih.gov/drugmatrix/

Up-regulated or higher (325):
Abcb6 Acaa2 Acadl Acads Acadvl Acly Actl6a Adnp Adora3 Akr1b1 Akr7a3 Alad Ankrd13c Anxa1 Apoo Arl6ip5 Atp1a3 Atp1b1 Atp5f1c Atp5mc1 Atp5mc2 Atp5mf Atp5po Atp6v0b Atp6v0e2
Atp6v1f Babam2 Banf1 Bdh2 Bles03 Bnip3l Bola1 Brk1 Bud31 C18h18orf32 C1galt1c1 Capg Capn15 Cavin3 Ccdc126 Ccl2 Ccl6 Cct2 Cdc5l Cdh1 Cdipt Cdk5 Cdkn1c Cggbp1 Chrac1
Chst10 Churc1 Cib1 Clcnka Clk4 Cln6 Clpp Clta Cmc1 Cnppd1 Cog2 Commd6 Cope Cox7b Cpne9 Cpt1a Crb3 Ctsf Ctsh Cul3 Cyp2e1 Dapk1 Dcn Decr1 Diaph1
Dlg1 Dnaja2 Dnajc15 Dnpep Dohh Dusp2 Eef1b2 Eif2s1 Eif2s2 Eif3h Eif5 Elovl1 Entr1l2 Erlin1 Ets2 Ezr Fahd2a Fam20c Fbxo22 Fbxo9 Fbxw5 Fcgrt Fgf9 Fmc1 Foxa3
Fuca1 Fxyd2 G3bp2 Gadd45gip1 Gbe1 Gclc Ggh Glb1 Gldc Gle1 Glod5 Glrx3 Glyatl2 Gnmt Gpx8 Grpel1 Gstp1 H1f0 Hadh Hao2 Hccs Hddc2 Hdip1 Hmga2 Hsd17b10
Hspa8 Hspe1 Ibsp Igfbp2 Inhbe Irf7 Itm2c Itpa Kcna2 Khk Kifc1 Klk1b3 Lage3 Lamtor2 Ldha Ldhal1 Lgals3 Lmbrd1 LOC690109 Lrrc42 Ltap1 Mag Mcrip2 Med1 Mgat1
Mgmt Mgp Mif Mmp14 Mmp2 Mob4 Mrpl15 Mrpl28 Mrpl32 Mrpl41 Mrpl9 Mrps23 Mrps24 Mrps33 Mrps5 Msrb1 Nae1 Nap1l4 Nat8f3 Naxe Ndufa3 Ndufa5 Ndufb8 Ndufv2 Nfe2l2
Nlgn2 Nme2 Npc2 Nptxr Nr1h3 Nr1h4 Ntmt1 Oas1k Oplah Pabir1 Pacsin2 Park7 Pbld1 Pck1 Pcolce Pdcd2 Pdcd6ip Pebp1 Pecr Pfdn1 Pfdn5 Pgap6 Pgm2 Pi4ka Pitpnb
Pklr Plin3 Pmpca Pmvk Polr2g Pop5 Popdc2 Ppie Ppp1r1a Prpsap2 Psma5 Psma6 Psmb10 Psmb3 Psmb4 Psmb7 Psmc2 Psme1 Psme2 Pth2r Pts Puf60 Ran Rarres2 Rbbp7
Rbm10 Rbp1 Rdm1 Ren Rnaset2 Rnls Rpl12 Rpl13a Rpl32 Rpl35a Rpl6 Rpp14 Rps10 Rps11 Rps15 Rps17 Rps19 Rps20 Rps3a Rps5 Rps6 Rps7-ps20 Rps8 Rpsa Rrp7a
S100a1 S100a16 S100a4 Sar1b Sars1 Scoc Sdhb Selenof Selenoh Septin4 Sert1 Sertad1 Slc22a18 Slc25a25 Slc25a4 Slc6a18 Slc9a3 Slco1a8 Slco2b1 Smad5 Snn Snrnp27 Sod2 Son Sparc
Srrm2 St3gal6 Stard10 Swi5 Tacr1 Tacstd2 Tagln2 Tbca Tbce Tfam Tff3 Thap3 Timm10 Timm13 Timm8a1 Tmed7 Tmem147 Tmem208 Tmem223 Tmem256 Tmem38a Tmem50a Tpd52l1 Tpd52l2 Trappc6a
Ttc1 Txn1 Txndc15 Txnip Uap1l1 Ube2b Ube2z Ubl3 UGT1A6 Umod Uqcc2 Uqcrh Urod Use1 Usp3 Vdac3 Vegfa Vkorc1 Vps51 Washc3 Wdr11 Wfdc2 Xpo1 Yrdc Zfand6

Down-regulated or lower (275):
Atp5pb, Tmed9, Plac8, Tns1, Bpnt1, Pnp, Glul, Jade1, Mrfap1, Rfk, LOC302085, Pnrc1, Tpt1, Thnsl2, Gpx3, Slc3a1, Rnf5, Sub1, Crtap, Agrn, Sec23b, Ces1c, Cltc, Wbp2, Pgk1,
Xylb, Echdc1, Kiaa1191, Pold4, Slc3a2, Rab29, Lrpap1, Anpep, Cxxc5, Hacl1, Lamp2, Rheb, Ap2m1, Hmgn1, Fbxw11, Crym, Copz1, Lactb2, Tpm4, Hbs1l, Ybx1, Immt, Ndrg1, Ppp1cc, Mpst,
Pgam1, Hprt1, Nlrp6, Myh9, G6pc1, Hspa5, Gclm, Fhl1, Hnrnpk, Ola1, P4hb, Idh3g, Chpt1, Ehd1, Aldh6a1, Osbpl9, Dpp4, Sdhd, C1qbp, Bri3, Snx2, Akr1a1, Pttg1ip, Slc4a4, Lamp1,
Rida, Abhd14b, Picalm, Lrp2, Degs1, Ldhb, Gsta3, Fh, Aldh3a2, Agxt2, Fmo3, Tram1, Hoga1, Kgd4, Sptbn1, Kank1, Samm50, Cth, Mtch2, Acss2, LOC103690178, Eps8, Btbd1, Spp1, Nipsnap1,
Dcxr, Ccni, Tmbim6, Dstn, Fbp1, Enpep, Adi1, Vps29, Gc, Slc25a30, Upb1, Pyroxd2, Copa, Tceal9, Tgoln2, Hipk1, Smpd1, Sod1, Atp6ap2, Selenop, Acta2, Btf3, Slco1a1, Abhd17c, Gatm,
Cyp51, Pah, Slc22a2, RGD1565889, Slc25a10, Ndufb10, Psph, Oxa1l, Aspa, Igfbp5, Slc39a8, Rpl23, Comt, Mpp1, Pacc1, Epcam, Inmt, Sgta, Lhpp, Dlat, Pdk2, Serp1, Gsta2, Etnk1, Ephx2,
Osgin1, Igsf11, RGD1564906, Pcbp1, Dusp3, Snx3, Acadm, Tardbp, Tsc22d1, Cfl1, Ppp2r1b, Nit1, Golga7, Vdac2, Stmp1, Slc19a1, Galnt11, Tmed2, Uqcrc2, Nedd4l, Arl2bp, Emc3, Rtl8a, Psma1, Sult1c2a,
Mtarc2, Dek, Cmbl, Ccdc47, Rpl39, Pxmp4, Acox1, Wdfy1, Mesd, Srsf5, Rab11b, Pnrc2, Plekhb2, Entpd4, Slc16a1, Snw1, Mxd4, Adss2, Tubb4b, Ubqln1, Hp1bp3, Nrep, Slc27a2, Ywhah, Ppp2ca,
Mgat4b, Kdelr1, Canx, Tubb5, Fmo1, Cycs, Fbln5, Cltrn, Rmnd5a, Wdr1, Nherf1, Btbd2, Ddc, Cisd1, Cotl1, Bkgd, Sdcbp, Sypl1, Ctbp1, Psat1, Tpcn1, Hnrnpm, Egf, Wsb2, Acy1,
Mpc1, Arf4, Alas2, Bzw1, Dhtkd1, Rraga, Cyp4a8, Hsbp1, Tmlhe, Ncbp1, Cd63, Pgrmc1, Clk2, Eif4a1, Ostf1, Maf, Ccn2, Npm1, Slc25a3, Gstt3, Hibadh, Slc37a4, Anp32e, Snx6, Sephs1,
Dio1, Pnpla2, Prdx1, Sc5d, Cyb5a, Pdzk1ip1, Acsm2, Coa5, Echs1, Nudt4, Fth1, Spp2, Ethe1, Nedd4, Prph, Stmn1, Crat, Aadat, Ak3, Prkar2a, Calb1, Bckdk, Fahd1, Cox5a, Cubn
